# NFKB1 (DataSet_03_197)

Organism: Homo sapiens
Source: KnockTF
Method: differential expression after knockdown or knockout of a transcription factor or cofactor; direction is not given

Most changed genes, in the source's order (499):
DICER1, DDHD2, LRRC58, SGMS2, CD2AP, ACSL4, PFKFB2, UBE2D1, BDP1, CENPE, TMEM87B, CEP97, ANKRD44, BACH1, DNM3, ASPM, ZNF367, SACS, LONRF2, ROCK2, AKAP9, CARNMT1, BCAT1, PDZD2, SH3D19,
ANKRD1, ROR1, ZNF107, MSH2, KLHL5, HELLS, INTS2, PHIP, MYBL1, BAZ1A, SCAI, CEP290, BEND5, CEP152, PHLDB2, WDHD1, AHCTF1, PKD2, MANEA, REV3L, ATAD2, RBM24, MCTP1, HMCN1, STS,
SPOPL, RB1CC1, NHLRC2, MIB1, FAT3, NEXN, TMEM170B, HSP90AA1, BCL2, VPS13C, KIF20B, RNF6, MAN1A1, CHD1, GOLGA4, CENPF, OTUD4, EDEM3, ATRX, TULP4, HMOX1, ANLN, IREB2, BRIP1, CHML,
ITPR2, OSTM1, ADAM10, ELK3, ARHGAP11A, AFG2A, LARP4, KIF11, DOCK10, NEGR1, ADAM9, FIGNL1, ZNF148, IL6ST, SYNJ1, NAV3, ATP7A, ASXL2, SMC5, WNK3, DNAJC13, MIGA1, DMXL2, DDX21, ITGB1,
SYNC, BAZ2B, FGF2, BNC2, WNT5A, PANK3, MATCAP2, ESF1, IQGAP1, RBL1, SAMD9, KIF15, LOC100129550, SECISBP2L, PPARA, F2R, NIN, QTRT2, MRPS12, RANBP2, PELI2, SMCHD1, USP45, ANKRD28, CASP3,
FMR1, SMC2, CKAP2, STRN, STK3, GLCE, MYO5A, TMOD2, MTM1, BLTP1, VMA21, PPP2R3A, ANKRD37, RAI14, KIF21A, MEGF9, AGL, CA9, RAB8B, UBR5, SLC30A7, SPAG4, PDZD8, USP38, RELL1,
CCDC15, ERCC4, RAB23, SMC3, DOCK9, KIF23, ZBTB20, GEN1, VCAN, CDK17, PPP3CA, TOPBP1, PHACTR2, ACTA2, TPR, FILIP1L, TRPS1, RAB21, DENND5B, EXO1, URB1, MTMR9, RPS6KA2, MICALL1, LRP12,
NRIP1, LGR5, PAPPA, TFPI, LOC154761, ZNF91, FKTN, KNTC1, NAPG, SKIC3, NCAPG, DSTYK, PBRM1, BLZF1, IBTK, ZBED6, SERPINE1, PGGT1B, KLHL15, GALNT1, EHBP1, ZNF518B, VEZT, ZDHHC20, SLK,
AEBP2, PGM2L1, ILDR2, ZNF507, GRIN2A, USP47, DMXL1, RHOBTB1, RPAP3, SP3, TAF9B, NCOA7, NPY1R, SHPRH, NTN4, CWF19L2, KCNQ5, CASP8AP2, TMF1, YES1, PDS5B, PIK3R1, LIMA1, NHS, AGPS,
KNL1, ZBTB44, SLC4A7, E2F8, RECQL, ERBIN, ATP11B, NUP160, STON2, PDE1C, OPA1, RAVER2, MYCBP2, CHD9, DSG2, NUFIP2, MYO1B, PRKD3, PKP2, KDR, ABHD5, SEC63, KAT2B, KIF14, TMX3,
ZNF138, CLOCK, CEP350, LCOR, ATXN1, ATP2B1, CALD1, GNA13, RRP15, KTN1, SLF1, CHIC1, EML1, APPL1, KCTD12, RBPJ, PTPRG, CTR9, RALGPS2, ZNF197, KDM1B, RICTOR, SCUBE3, ATAD2B, GBP3,
GNG12, REST, NIPBL, ATP13A3, CWC22, HYCC2, CYLD, XRN1, LATS1, FRS2, CCDC88A, FXR1, ANKRD50, PPARGC1A, LTN1, NPHP3, SLC38A1, PNPLA8, ATR, RIMKLA, MRE11, WDR76, SENP1, NFXL1, LOX,
GPR157, WASHC4, STAU2, NFIB, PIKFYVE, PCGF5, ASCC3, ZBTB10, ANKRD12, PI15, MNS1, IPO7, PFKFB4, RAD50, FBXO32, ARHGAP5, LRRC2, FNBP1L, ZDHHC23, NMI, MFAP3, UBLCP1, PTAR1, TOP2A, STXBP3,
YTHDC2, PALS1, TET2, PLK2, CCDC82, LLPH, RALGAPA1, MEF2A, PANX1, ELOVL7, DTX3L, CDK6, GALNT7, ARHGAP21, VPS13B, PPP4R2, SLC25A30, VPS36, HAUS6, DOCK5, ERCC6L, ANO6, DNAJC21, PAPOLG, CCDC102B,
THOC2, AMIGO2, ZHX1, FAM3C, DIAPH2, USF3, CCDC50, ELK4, C4orf46, ABCA1, SMC6, UBR3, MAP4K3, LSM11, ITGB8, STAG2, RCBTB1, BPTF, PLCL2, SMC4, SLC26A2, ZNF638, TRPM7, PLEKHH2, MPDZ,
PALB2, OBI1, RAD51AP1, GTF2A1, ABL2, BICC1, ZNF281, FUBP1, CLSPN, CLIP1, CCNJ, DPY19L3, PRKACB, YOD1, SYNE2, SLC1A3, SMARCA5, CDC42EP3, IGF2BP3, TNKS2, ENAH, USP12, RASSF8, MEGF6, DAAM1,
SUZ12, PGAP1, ZNF184, PTPRJ, PTPRO, PHF3, MIER3, LYST, TMED5, USP31, MBNL3, UHMK1, ETAA1, ZDHHC17, PDCD6IP, ZNF280C, CUX1, RPGR, RAD18, MCM10, PHF14, UTRN, LCORL, PHF20L1, CKAP2L,
WDR43, IFT81, TCF12, BIRC6, SBNO1, USP8, STAG3L3, PTPN21, SLC27A6, PSKH1, PRRG1, BLTP3B, PRKDC, ZNF182, SLTM, RLIM, PPIL4, KCTD18, DDX60L, GPAM, SNRNP200, NR1D2, CD274, DGKH, RPS6KA3,
CERT1, USP1, WDFY1, GK5, CHORDC1, WDR35, PPP2R5E, N4BP2, RBM41, MBD2, RAB20, PDP1, TBC1D4, TAB3, ABCB10, ZCCHC10, DKFZP586I1420, ZFYVE16, C5orf34, USP24, PLEKHG1, RBM12B, VPS41, LRCH2, EEA1,
NFKB1, LMO7, RAB11FIP2, GBP1, CEP63, PPIG, ZNF395, RFX7, SMARCA1, AKAP12, PCM1, SAMD9L, RAB39B, KIF18A, DYNC2H1, SWAP70, IFRD1, OSGIN2, CRISPLD1, NEDD4, SGTB, LNPEP, UGCG, FRYL
